Set: CRCGN014_HEPG2_3H:M04
Species: Homo sapiens
Database: Harmonizome dataset Carcinogenome Chemical Perturbation Carcinogenicity Signatures
Description: furan 38.0 um perturbation at 3 h in HEPG2 (Carcinogenome)
Set type: small molecule perturbation
Association: gene-small molecule perturbation associations by differential expression of gene following small molecule perturbation
Measurement: gene expression by L1000 assay

Increased expression (12):
- ABCC5 (ATP binding cassette subfamily C member 5)
- P4HTM (prolyl 4-hydroxylase, transmembrane)
- CBR3 (carbonyl reductase 3)
- DIPK1A (divergent protein kinase domain 1A)
- EPN2 (epsin 2)
- KIF14 (kinesin family member 14)
- STIMATE (STIM activating enhancer)
- ST6GALNAC2 (ST6 N-acetylgalactosaminide alpha-2,6-sialyltransferase 2)
- TIAM1 (TIAM Rac1 associated GEF 1)
- TSPAN6 (tetraspanin 6)
- TIMM22 (translocase of inner mitochondrial membrane 22)
- NUDT9 (nudix hydrolase 9)

Decreased expression (13):
- ZNF586 (zinc finger protein 586)
- SLC7A5 (solute carrier family 7 member 5)
- LDHD (lactate dehydrogenase D)
- ZMIZ1 (zinc finger MIZ-type containing 1)
- ARID5B (AT-rich interaction domain 5B)
- NT5DC2 (5'-nucleotidase domain containing 2)
- IARS2 (isoleucyl-tRNA synthetase 2, mitochondrial)
- DNAJC15 (DnaJ heat shock protein family (Hsp40) member C15)
- OXA1L (OXA1L mitochondrial inner membrane insertase)
- GNAS (GNAS complex locus)
- TLR4 (toll like receptor 4)
- HMG20B (high mobility group 20B)
- LOC124907782 (dual specificity protein phosphatase 22)
